Organism: Homo sapiens
Source: Enrichr library LINCS L1000 Chem Pert
Set type: genes differentially expressed after treatment with a drug or compound
Resource: https://clue.io/

Up-regulated or higher (24):
- CEBPZ (CCAAT enhancer binding protein zeta)
- CLCNKB (chloride voltage-gated channel Kb)
- CXCL11 (C-X-C motif chemokine ligand 11)
- DDX28 (DEAD-box helicase 28)
- EPHX2 (epoxide hydrolase 2)
- ESR1 (estrogen receptor 1)
- ETF1 (eukaryotic translation termination factor 1)
- GNG5 (G protein subunit gamma 5)
- HUNK (hormonally up-regulated Neu-associated kinase)
- HUS1 (HUS1 checkpoint clamp component)
- IL16 (interleukin 16)
- IQSEC3 (IQ motif and Sec7 domain ArfGEF 3)
- KAT8 (lysine acetyltransferase 8)
- LMX1B (LIM homeobox transcription factor 1 beta)
- MSX1 (msh homeobox 1)
- NPRL3 (NPR3 like, GATOR1 complex subunit)
- NR0B1 (nuclear receptor subfamily 0 group B member 1)
- NR0B2 (nuclear receptor subfamily 0 group B member 2)
- PIP4K2A (phosphatidylinositol-5-phosphate 4-kinase type 2 alpha)
- PRPF18 (pre-mRNA processing factor 18)
- PTPRB (protein tyrosine phosphatase receptor type B)
- SMYD3 (SET and MYND domain containing 3)
- SOS2 (SOS Ras/Rho guanine nucleotide exchange factor 2)
- ZWINT (ZW10 interacting kinetochore protein)

Down-regulated or lower (20):
AK2 ATP6V0E1 BABAM2 CRYGC FASTKD2 EGOT C14orf93 CCL18 ARHGAP25 HADHA ZNF91 ZNF862 B9D2 RNH1 ELOC ATXN7L1 ZNF821 GULP1 CASP10 ZNF83

Set: CPC006 MCF7 6H-compound d-10.0
